Organism: Homo sapiens
Source: Enrichr library LINCS L1000 Chem Pert Consensus Sigs
Set type: genes differentially expressed after treatment with a drug or compound
Resource: https://maayanlab.cloud/sigcom-lincs/#/Download

Up-regulated or higher (247):
AASDHPPT ABCG2 ACAT2 ACKR1 ADA ADH1B AKR1B10 AKR1C1 AKR1C2 AMDHD2 ANXA13 APOBEC3A APOL1 ARHGAP29 ASB13 BAMBI BANF1 BBX BICC1 BICD1 BSG C2CD2 C7 CACNA1A CACNA1D
CADM1 CAPZB CASP1 CCDC86 CCL5 CCL8 CCND2 CD36 CDC25B CDH3 CENPU CERS6 CHIC2 CHN2 CLCA1 CLCA2 CLSTN1 CMAS COPS7A CRELD2 CRYBG3 CSNK1A1 CSTA CTSC CXCL10
CXCL11 CXCL9 CYB561 CYP4F3 DACH1 DDOST DDX10 DHCR24 DHDDS DLK1 DNAJC12 DSE DSP DUOX2 DUT EFHD2 EXOSC4 F3 FABP5 FERMT1 FKBP11 FKBP14 FKBP5 FLRT2 FOXC1
FPR1 FYB1 FZD5 G0S2 G6PD GANAB GATA6 GFOD1 GGCT GGH GLG1 GMDS GNAI1 GNAS GNG11 GNLY GPATCH8 GPX2 GRAMD1B GRN GSTA4 GSTT1 GTPBP8 GZMA GZMB
HEATR1 HSPA1A HTR2B HTRA1 IER3IP1 IFI44L IFIT1 IFIT2 IFIT3 IGF2BP3 IKZF1 IL10RA INA INTS3 ITPR1 JAG1 KCNJ15 KCNJ16 KCTD12 KIAA0753 KIT KRT14 KRT17 LAMA5 LAMB1
LAP3 LGALS2 LIMCH1 LRRN3 LSM5 LTBP1 LYST MAOB MAPK1IP1L MDFIC METRN METTL1 MNDA MPHOSPH6 MS4A6A MSN MT1E MTA1 MTCL1 MTF2 MX2 MYCL MYO1B MYO5C NBPF10
NEBL NET1 NID2 NKG7 NPR3 NR1D2 NR2F1 NR3C1 NRP1 NSG1 NVL NYNRIN OAS3 OASL ODAM OLFM4 OXA1L PAEP PAN2 PCLO PDCD4 PDIA3 PDLIM1 PDZK1IP1 PEG10
PGBD5 PKP1 PLA2G7 PLCL2 PLS1 PLXNB2 POLE2 PPT1 PRDX2 PRF1 PRKCH PSME2 PSTPIP2 PTCD2 PTPRD QDPR RAP1GAP RAP1GAP2 RARRES2 RASA1 RBP1 REG1A REG3A RFTN1 RIOX2
RUNX1T1 RUNX3 S100A14 SCG5 SCGB2A2 SELL SERPINA3 SFPQ SLA SLAMF7 SLC1A4 SLC7A8 SMARCA1 SMCO4 SMPDL3A SNAI2 SNRPD3 SNX11 SNX7 SPG11 SPINK2 SPINK4 SPOCK2 SRP14 SSX2IP
ST18 STEAP1 STK10 STOM SUV39H1 TBX2 TGFBR3 THBD TLR4 TMEM176B TMT1A TNFSF10 TRIT1 TSPAN8 TWIST1 TYMP USP33 VTCN1 WASF3 WFDC1 XPO7 XRCC6

Down-regulated or lower (245):
ABCC4, ACAA1, ACKR3, ACSL5, ADARB1, ADCY2, AGRN, AHCY, AKAP8, ALCAM, ALDH1A2, ALOX5, ANXA4, AQP3, ARG2, ASNS, ATF3, AZIN1, BDH2, BIRC3, BNIP3L, C3, C4BPA, CA2, CAST,
CCL20, CCN2, CCNG1, CD200, CD55, CD69, CD9, CDKN1A, CDKN2C, CEBPB, CENPE, CHN1, CHPT1, CLDN10, CLIC5, CLTB, COL1A1, CRISP3, CTNNB1, CTSD, CTSK, CXCL5, CXCL8, CYP1B1, CYP4B1,
CYTL1, DBN1, DCHS1, DCUN1D4, DDAH2, DEPTOR, DIAPH2, DKK1, DLC1, DNAJB6, DPYSL2, DUSP14, DUSP5, DUSP6, EAF2, EDNRB, EGR1, EIF5, EMX2, ENO2, ESR1, EZR, F12, FABP4, FADS1,
FAM171A1, FAM3C, FCGR2B, FGF13, FOSB, FOSL1, GAB2, GADD45B, GDF15, GEM, GLS, GRWD1, GULP1, HNRNPL, HOMER1, HPGD, HSPA8, HSPH1, ICAM2, ID1, ID3, IFRD1, IL13RA2, INAVA, INSIG1,
IQSEC1, JMJD6, KDM3A, KLF6, KLK6, KRT13, KRT23, LAMA3, LAMP5, LAPTM4B, LEF1, LRIG1, LY75, MAL, MALL, MAP4K4, MBNL2, MBOAT7, MFAP3L, MICB, MLLT11, MMP19, MMP7, MOAP1, MOXD1,
MUC16, MUC5B, MYB, MYC, MYH10, NCF4, NCK1, NEDD9, NEU1, NFATC1, NLGN4X, NOTCH1, NTRK2, NTS, NUTF2, ODC1, OGA, OSER1, OSR2, PAPSS2, PARP2, PAX5, PCK2, PCP4, PDP1,
PERP, PFKM, PI3, PIK3CB, PIP5K1B, PKIG, PLAT, PLCB3, PLEKHB1, PLEKHM1, PLK2, PODXL, POLG2, PPP1R15A, PPP2R5A, PRAME, PRKCQ, PROM1, RGCC, RGS16, RGS2, RND3, ROCK2, RPA2, RPS6KA1,
RPS6KA2, RUFY2, SAMD4A, SAV1, SCAF4, SCAND1, SCD, SCGB1A1, SCUBE2, SDC2, SELENOW, SEMA3C, SERPINA5, SIK1, SLAMF1, SLC19A2, SLC25A46, SLC26A2, SLC38A6, SLC39A8, SLC4A7, SLC5A6, SLPI, SMARCC1, SMC1A,
SMURF2, SNCAIP, SOCS2, SOX17, SPON2, SPRY2, ST6GAL1, STAP1, STC2, STUB1, SUB1, SYNE2, SYNGR3, SYT1, TACSTD2, TARBP1, TCF7L1, TEX10, TFF3, TFPI2, THBS1, TIMM9, TMEM158, TMSB15A, TOR1A,
TP53BP2, TPD52L1, TPPP3, TRIB3, TSC22D1, TSPYL4, TUBA1A, UBA6, UBE2J1, UBQLN2, UCP2, VAT1, VDAC3, WEE1, WFDC2, WFS1, WWP1, ZFP36L1, ZNF331, ZSCAN18

Gene set: UNC-0646
